Belumosudil (mesylate)_NCI-H2122
Homo sapiens, Harmonizome dataset Tahoe Therapeutics Tahoe 100M Perturbation Atlas

Belumosudil (mesylate) perturbation in NCI-H2122 cell line (Tahoe Therapeutics)

Set type: drug perturbation
Association: gene-drug perturbation associations by differential expression of gene following drug perturbation
Measurement: gene expression by RNA-seq

Increased expression (100):
ITGA2, IGF1R, MYOF, SEMA3C, SAMD4A, EGFR, HDAC9, SLC5A3, EZR, ARIH1, SLC7A2, RPL4, PDE10A, TBC1D8, CHD9, NAV1, PARD3, NFKB1, ERRFI1, ZNF217, SLC12A6, MAML3, CAB39, MYO1E, MMAB,
NT5C2, KDM4C, TANC2, AKAP13, TBL1XR1, ATXN1, ADGRF1, ZSWIM6, LMO7, DST, CMIP, PHIP, LAMC2, BAZ2B, PDE4D, ARHGAP5, BACE2, ALCAM, OSBPL10, GLG1, ATG5, AHNAK, ATOSA, ZNF292, KIAA1217,
ATP2C2, DIAPH1, ANKRD11, TFPI, CAMSAP2, ZNF638, RNF213, DCBLD2, PDLIM5, STK4, TNKS2, RTN4, SLMAP, ERBIN, DIP2B, KCNMA1, VEGFA, YTHDC1, PATJ, CSDE1, OXSR1, TJP1, SSBP2, CTBP2, IL1RAP,
NEBL, PRKCA, PIAS1, MACF1, RSF1, FGD6, NEDD4L, NUFIP2, PAFAH1B1, PSD3, WDR26, AKAP12, N4BP2L2, RAB11FIP1, ANO6, CDK13, LPP, PA2G4, PDE8A, P4HA1, HNRNPH1, CSGALNACT1, FOXO1, BAIAP2L1, OSBPL8

Decreased expression (100):
IFIT2, FTL, TMSB10, B4GALT5, MAP4K4, HSP90AA1, PTMA, KTN1, CEACAM5, SLC38A1, KRT17, TPT1, PTPN12, CEACAM6, NPTN, TAX1BP1, NAMPT, B2M, DSCAM, SRPK2, RPL35A, ASPH, DICER1, CEMIP, GBE1,
RPS19, GAPDH, PABPC1, H3-3B, PICALM, IFIT3, CSTB, RICTOR, GCLC, YWHAZ, MAP4K5, ACVR1, VIM, ERC2, CNOT2, OGA, RAB8B, ACSL3, MXD1, HSPA5, GOLGA4, ZC3HAV1, AFAP1, RBFOX2, MKLN1,
WASF2, SLC7A11, RPL31, CLTC, CYP1B1, TXNRD1, MARCHF6, EPS8, F3, TRA2A, STAU1, SEMA3A, NPEPPS, IQGAP1, AP3B1, SAR1A, S100A6, S100A9, HSPA9, WSB1, FTH1, HSP90AB1, KMT2C, KDM6A, CANX,
UBC, MAP3K2, PCBP2, CDK6, MTDH, RPLP2, NPAS2, GNA13, KDM3A, PKM, MDM2, RPS29, ARID4B, CD2AP, HNRNPA2B1, RNF149, ZEB1, FNDC3B, RPL7A, SDCBP, DENND4C, GNAS, RPL23, RPL12, NR3C1
